SLC2A14
Homo sapiens, CM4AI KOLF21J CRISPRi Gene Perturbation Atlas, Harmonizome

Up-regulated genes (257):
LY6K, MYL4, NPC2, C8orf89, ZNF408, ASB8, RPL10A, SERPINE1, H4C8, ZC3H12A, CROT, UPF3A, GOLGA8R, SEC22C, ZBED6, PLIN1, CD72, DSC3, KCNH3, LSP1, SMARCA4, FUT3, TEX38, AIFM3, GBP6,
CHIT1, EVPLL, IFIT1B, DHRS4, ISL1, TRPV3, GABRG1, CCDC187, GBX1, EIF4A3, SMCO1, ISL2, MPP4, PTH, MYH3, RBP1, SHC4, S100B, UBE2H, VMO1, MRLN, LCN12, GJA10, PELP1, TBC1D10C,
PNLIPRP1, MLC1, PRDM12, MTCL3, SERTM1, CFAP47, C20orf204, XKR3, MIXL1, NONO, REP15, DEFB108B, CCN6, OXCT1, TAS2R60, ACKR1, INHBB, TEKT1, CD28, APOH, EPGN, ZCCHC17, ARGFX, CFAP99, RNF39,
OR51B5, MTA2, RPL14, SLX4IP, SUMO2, DNAAF1, MRPL45, ADGB, KRT78, CCDC83, KIFC3, THAP5, C1orf116, MS4A4A, FOLR1, CCDC190, UBE2Q1, SLC22A1, EGR3, MID2, TEX36, POLR2F, GPN3, HRH4, GPAT2,
FAM228A, UBA6, EFCAB8, KCNE4, TAS2R50, TDRD9, FOXC2, ENPP7, LY6H, ASCC1, TPH1, TRAPPC6B, PCDHGB4, CDC5L, TYR, KCNT2, GPR55, PRODH2, LOC124904411, ISCU, P2RY13, TMEM47, SH3BP1, PDF, WDR18,
KCNJ15, MS4A5, AZIN2, MME, SPNS3, TMCO2, DDX52, TGM2, IGFL3, DRC1, PPFIBP1, HCRT, KLRF2, LOC122526780, CLDN34, SVOP, GBP7, DNAAF6, PRCP, H2BW1, POU3F3, DGAT2, C1QTNF9, MEPE, FGF10,
TMEM31, KCNA6, MZB1, CBLN3, NT5C1A, DQX1, KCNJ13, DHX16, PDILT, SNRPA1, C21orf140, SGCG, SHOX2, PCDHA11, MOGAT1, TNFSF18, EHHADH, CCDC27, VAX2, NAT10, PRSS57, XRCC2, SLC5A10, EDAR, SLC5A1,
FOXR1, CYP2C18, ILDR2, LGALS2, CFP, CCER2, TFAP2B, POTEF, SNX6, SNX3, UBAP1L, TEX261, ABCA13, INSRR, AGXT2, C10orf90, ANKRD55, KRR1, MYH15, ESYT1, LOC107986837, HCAR1, HMX2, CRYGA, ART4,
APOF, VWA5B2, OR2A1, SERINC4, TMEM134, TSPAN19, DIPK2A, RPS10, HS3ST6, POTEI, POLE3, DMBX1, FABP1, BEND4, PCDHGA11, RGS11, MEGF9, SLC5A7, OR52E8, DIRAS2, SDSL, EYA4, HKDC1, AKR1C2, WFDC11,
HP1BP3, EOMES, OR3A3, CYS1, SPACA9, GNGT2, GSTM5, ISLR, MST1, ARHGDIB, ENTPD4, TLR2, IPO11, CLDN9, OR2A42, CFAP61, DNAAF19, TNFRSF13B, EHF, KISS1, TUBB8B, HIC1, BCAS1, DCT, GNLY,
MBLAC2, SPINT4, OOSP4A, H2BC3, KLF3, TEKT2, KCNK4
